# CRCGN015_MCF10A.WT.HP_24H:P08

Organism: Homo sapiens
Source: Harmonizome dataset Carcinogenome Chemical Perturbation Carcinogenicity Signatures
Set type: small molecule perturbation
Association: gene-small molecule perturbation associations by differential expression of gene following small molecule perturbation
Measurement: gene expression by L1000 assay

4-aminodiphenyl 33.36 um perturbation at 24 h in MCF10A.WT.HP (Carcinogenome)

Increased expression (17):
- CXCR4 (C-X-C motif chemokine receptor 4)
- DNAJB2 (DnaJ heat shock protein family (Hsp40) member B2)
- C2CD2 (C2 calcium dependent domain containing 2)
- HMOX1 (heme oxygenase 1)
- SSBP2 (single stranded DNA binding protein 2)
- DYRK3 (dual specificity tyrosine phosphorylation regulated kinase 3)
- RNF34 (ring finger protein 34)
- MAPK9 (mitogen-activated protein kinase 9)
- ABCB6 (ATP binding cassette subfamily B member 6 (LAN blood group))
- NOTCH1 (notch receptor 1)
- CRLF3 (cytokine receptor like factor 3)
- FBXL12 (F-box and leucine rich repeat protein 12)
- STX4 (syntaxin 4)
- PUM1 (pumilio RNA binding family member 1)
- IARS2 (isoleucyl-tRNA synthetase 2, mitochondrial)
- SRP54 (signal recognition particle 54)
- XPC (XPC complex subunit, DNA damage recognition and repair factor)

Decreased expression (38):
- TNIP1 (TNFAIP3 interacting protein 1)
- MAPK13 (mitogen-activated protein kinase 13)
- KIF14 (kinesin family member 14)
- SLC25A46 (solute carrier family 25 member 46)
- STXBP2 (syntaxin binding protein 2)
- GADD45B (growth arrest and DNA damage inducible beta)
- COG7 (component of oligomeric golgi complex 7)
- GLI1 (GLI family zinc finger 1)
- SNRPE (small nuclear ribonucleoprotein polypeptide E)
- LAD1 (ladinin 1)
- LSM5 (LSM5 homolog, U6 small nuclear RNA and mRNA degradation associated)
- SH3BP1 (SH3 domain binding protein 1)
- ERBB2 (erb-b2 receptor tyrosine kinase 2)
- CENPB (centromere protein B)
- TCTA (T cell leukemia translocation altered)
- SLC5A6 (solute carrier family 5 member 6)
- CCDC69 (coiled-coil domain containing 69)
- KLHDC4 (kelch domain containing 4)
- CDC20 (cell division cycle 20)
- CTSD (cathepsin D)
- IFI27 (interferon alpha inducible protein 27)
- CHFR (checkpoint with forkhead and ring finger domains)
- CSRNP3 (cysteine and serine rich nuclear protein 3)
- ATP5F1E (ATP synthase F1 subunit epsilon)
- YIF1B (Yip1 interacting factor homolog B, membrane trafficking protein)
- PTPRS (protein tyrosine phosphatase receptor type S)
- MEA1 (male-enhanced antigen 1)
- ARID4B (AT-rich interaction domain 4B)
- TNFSF12 (TNF superfamily member 12)
- PFN1 (profilin 1)
- ACTN4 (actinin alpha 4)
- FBXL8 (F-box and leucine rich repeat protein 8)
- COX7C (cytochrome c oxidase subunit 7C)
- IGFBP7 (insulin like growth factor binding protein 7)
- MAPK4 (mitogen-activated protein kinase 4)
- CHRNE (cholinergic receptor nicotinic epsilon subunit)
- CLN6 (CLN6 transmembrane ER protein)
- DOK2 (docking protein 2)
